Forodesine
Homo sapiens, Harmonizome dataset DeepCoverMOA Drug Mechanisms of Action

Link: https://pubchem.ncbi.nlm.nih.gov/compound/135409409
Set type: drug perturbation
Association: gene-small molecule associations by differential expression of gene following small molecule perturbation
Measurement: protein expression by mass spectrometry

High expression (100):
TMEM41B, TMEM192, MED18, CAPZB, RNF7, DDX60L, MRPL18, IL13RA1, AMOTL1, ZFP1, ALPK3, RGS12, TUBAL3, SLC6A9, UBE2B, FOXC1, USP42, NDEL1, HES1, STARD13, UBXN2B, TRIB1, KLHL13, FEM1A, IGFN1,
LAMA5, VASN, MMP14, ENO1, PITX1, MT1X, ZNF346, RFXAP, YBX3, PUS10, RNF166, SNRNP35, HPCAL4, SNRPF, MGRN1, JMJD8, PXMP2, DNAJC5, CCDC117, ANKRD52, ELF4, JDP2, ERVMER34-1, ARL14EPL, COX6B1,
RNF138, H1-6, CENPP, ITPRIPL1, TMOD1, FBXO44, WDSUB1, LRP11, PPP2R3C, S100A5, PDE3B, MYL9, RPS25, STX1A, CSTF2, SLC25A33, SP2, PLXNB1, ELOC, POLR3K, VWA3B, PLEKHA2, PDK1, ZNF114, UBAP1,
ZBTB43, SDC4, C2CD2L, SENP7, MYCBP, COBL, PLAUR, ARHGEF6, CEP152, ACD, TRAPPC2, ZBTB47, TECPR2, RGN, ZNF264, PHLPP1, STK16, POLR2M, COL7A1, DAD1, ZFP37, KIF21B, HAUS7, AGTPBP1, ARG2

Low expression (99):
- NPHP3 (nephrocystin 3)
- KCTD5 (potassium channel tetramerization domain containing 5)
- FKBP1A (FKBP prolyl isomerase 1A)
- TET3 (tet methylcytosine dioxygenase 3)
- NEK4 (NIMA related kinase 4)
- PPP2R3A (protein phosphatase 2 regulatory subunit B''alpha)
- PIK3AP1 (phosphoinositide-3-kinase adaptor protein 1)
- SASH1 (SAM and SH3 domain containing 1)
- TAB3 (TGF-beta activated kinase 1 (MAP3K7) binding protein 3)
- MAD2L2 (mitotic arrest deficient 2 like 2)
- MCRIP1 (MAPK regulated corepressor interacting protein 1)
- MTF1 (metal regulatory transcription factor 1)
- SLC45A1 (solute carrier family 45 member 1)
- B2M (beta-2-microglobulin)
- HSP90AA4P (heat shock protein 90 alpha family class A member 4, pseudogene)
- IQGAP2 (IQ motif containing GTPase activating protein 2)
- HMGN4 (high mobility group nucleosomal binding domain 4)
- AP5Z1 (adaptor related protein complex 5 subunit zeta 1)
- TTC39A (tetratricopeptide repeat domain 39A)
- SLC39A8 (solute carrier family 39 member 8)
- POMT1 (protein O-mannosyltransferase 1)
- KLC1 (kinesin light chain 1)
- C14orf93 (chromosome 14 open reading frame 93)
- PAFAH1B2 (platelet activating factor acetylhydrolase 1b catalytic subunit 2)
- SCMH1 (Scm polycomb group protein homolog 1)
- CEP290 (centrosomal protein 290)
- AZGP1 (alpha-2-glycoprotein 1, zinc-binding)
- RAC3 (Rac family small GTPase 3)
- UQCRQ (ubiquinol-cytochrome c reductase complex III subunit VII)
- PLEC (plectin)
- SCLT1 (sodium channel and clathrin linker 1)
- B3GALT6 (beta-1,3-galactosyltransferase 6)
- DPP4 (dipeptidyl peptidase 4)
- RBM41 (RNA binding motif protein 41)
- HMOX1 (heme oxygenase 1)
- BRCC3 (BRCA1/BRCA2-containing complex subunit 3)
- ZNF654 (zinc finger protein 654)
- DLG1 (discs large MAGUK scaffold protein 1)
- NAPEPLD (N-acyl phosphatidylethanolamine phospholipase D)
- LSM7 (LSM7 homolog, U6 small nuclear RNA and mRNA degradation associated)
- TRIM62 (tripartite motif containing 62)
- FBXL2 (F-box and leucine rich repeat protein 2)
- ACTN4 (actinin alpha 4)
- SET (SET nuclear proto-oncogene)
- SEC14L1 (SEC14 like lipid binding 1)
- DUSP4 (dual specificity phosphatase 4)
- ABAT (4-aminobutyrate aminotransferase)
- SLC31A1 (solute carrier family 31 member 1)
- NFIL3 (nuclear factor, interleukin 3 regulated)
- TCP11L1 (t-complex 11 like 1)
- RHOQ (ras homolog family member Q)
- TSN (translin)
- ZSCAN21 (zinc finger and SCAN domain containing 21)
- ARHGEF10L (Rho guanine nucleotide exchange factor 10 like)
- FAM241B (family with sequence similarity 241 member B)
- AMDHD1 (amidohydrolase domain containing 1)
- HAL (histidine ammonia-lyase)
- RNF185 (ring finger protein 185)
- RWDD1 (RWD domain containing 1)
- C18orf32 (chromosome 18 open reading frame 32)
- ZNF721 (zinc finger protein 721)
- ZNF92 (zinc finger protein 92)
- DCAF6 (DDB1 and CUL4 associated factor 6)
- ZNF587 (zinc finger protein 587)
- HNRNPA2B1 (heterogeneous nuclear ribonucleoprotein A2/B1)
- BTBD8 (BTB domain containing 8)
- RCOR2 (REST corepressor 2)
- TWF1 (twinfilin actin binding protein 1)
- ZNF185 (zinc finger protein 185 with LIM domain)
- DUSP7 (dual specificity phosphatase 7)
- CASP4 (caspase 4)
- UBIAD1 (UbiA prenyltransferase domain containing 1)
- SERPINE2 (serpin family E member 2)
- ZNF691 (zinc finger protein 691)
- CTSB (cathepsin B)
- ZNF354B (zinc finger protein 354B)
- RPL26 (ribosomal protein L26)
- PLPP6 (phospholipid phosphatase 6)
- KLHDC8B (kelch domain containing 8B)
- PTDSS1 (phosphatidylserine synthase 1)
- MSX1 (msh homeobox 1)
- ANKIB1 (ankyrin repeat and IBR domain containing 1)
- HBS1L (HBS1 like translational GTPase)
- PIP5K1C (phosphatidylinositol-4-phosphate 5-kinase type 1 gamma)
- QTRT1 (queuine tRNA-ribosyltransferase catalytic subunit 1)
- DPP8 (dipeptidyl peptidase 8)
- LAMTOR3 (late endosomal/lysosomal adaptor, MAPK and MTOR activator 3)
- CRIP1 (cysteine rich protein 1)
- HGH1 (HGH1 cochaperone)
- JUN (Jun proto-oncogene, AP-1 transcription factor subunit)
- RAB14 (RAB14, member RAS oncogene family)
- KIAA0753 (KIAA0753)
- ARSB (arylsulfatase B)
- SEC61A1 (SEC61 translocon subunit alpha 1)
- SLC2A4RG (SLC2A4 regulator)
- MANEAL (mannosidase endo-alpha like)
- PCTP (phosphatidylcholine transfer protein)
- CCSER2 (coiled-coil serine rich protein 2)
- C1orf174 (chromosome 1 open reading frame 174)
